CPC018 ASC 24H-BRD-A40431293-10.0
Homo sapiens, Enrichr library LINCS L1000 Chem Pert

Set type: genes differentially expressed after treatment with a drug or compound
Resource: https://clue.io/

Up-regulated or higher (103):
ACTL7A, ALDOB, AMPD1, AMPD2, AMZ2, ANKRA2, ANKRD36BP2, ANXA10, ANXA11, APEH, ARG2, ASRGL1, BBLN, BNC2, BRCA1, BSPRY, BTN3A3, C11ORF48, C5, CACNG4, CBL, CCDC144A, CCL19, CCL25, CCND1,
CCND2, CDH3, CDH4, CDHR1, CDT1, CENPC, CHMP6, CLCNKB, CNKSR1, CNMD, CROCC, CRTC3, CRY2, CUL4A, DDX4, DENND2D, DICER1, DRAM1, E2F2, EML3, ERLIN1, FNBP1, GAPDH, GTF2F1, GYS1,
HADHA, HEG1, HSP90B1, HSPH1, HTR5A, ICMT, IGHM, INPP5D, ISYNA1, ITIH4, KCNN4, KIF15, KXD1, LYRM1, MAPKAPK5-AS1, MELK, MGRN1, MSRA, NOSIP, NOX4, NR4A2, NREP, OARD1, PHGDH, PMM2,
PODNL1, POLR1HASP, PTK2B, PTMA, RFC2, RIMS2, RPAP1, SLC19A4P, SMC1A, SNHG20, STIMATE, SYNGR3, TATDN2, TRAP1, TSPAN3, UBE2C, UBE3B, UBQLN2, WASHC3, ZNF586, ZNF839, ZNF84, ZNF93, ZNHIT1, ZNRF4,
ZP2, ZPBP, ZRSR2

Down-regulated or lower (113):
FMO5, EPS15, HBS1L, PAK4, APOA1, DSG2, PSTPIP1, CEP85, ASPH, ICAM3, ATXN10, SLC5A6, KIRREL1, ST3GAL6, CCDC40, ARPC4, DEK, CHKA, MFSD1, USP14, EIF5B, NAXD, CPNE3, SKIC2, CMA1,
ELAVL4, TNFRSF25, CASP6, TOX4, IL17RC, ABL1, RASGRF1, HPCAL4, PTPN6, IGFBP1, CYP2A7, TRIM13, BBS10, CCL18, EP400, AFF1, APOBEC3A, NRTN, CHKB, COPE, CDH2, CLEC5A, ATP6V0E1, B9D2, ZNF821,
DPY19L2P2, LSR, CACYBP, ATP6V1F, ZSCAN2, PIGB, KNOP1, BFAR, KCNJ5, HOXA6, APRT, BCL6, WDR83OS, DCTN1, ATMIN, IL12A, CR2, ACO2, EDEM2, ADRB3, CYTH1, COPZ1, CYP1A2, COPS7B, DBP,
PPP2R5D, CPSF7, APIP, ZSCAN5A, DLEC1, NOTCH1, PPP1R15A, AHCYL2, FRK, LRRC41, DHRS7, ERG28, CLTA, ZSWIM1, RAB27A, PDZK1, GGCX, ANKRD34C, SPP1, RPL39L, GTF2H2B, ZXDC, DDX27, C14orf93, ACTL8,
NRSN2, CHN1, CMPK1, ADAM17, BATF, ARHGAP33, ART3, GFAP, ETF1, NOX1, BHLHE40, IFT81, ZWILCH
